Perturbed factor: FOXA1 (DataSet_03_083)
Species: Homo sapiens
Database: KnockTF
Method: differential expression after knockdown or knockout of a transcription factor or cofactor; direction is not given

Most changed genes, in the source's order (500):
AOC1 CA4 THBS1 CRYAB MGP UGT2B28 F5 TDP1 UGT2B10 UGT2B11 UGT2B7 AP1S2 IGFBP3 BTG1 RTN1 KCNJ13 TRPM8 NTS UGT2B17 LUM SLPI RLN1 HMGCS2 P3H2 RLN2
ZNF589 VWF CBLN2 TMEFF2 THRSP VIM ODAM IL1RN KRT19 IDH1 CCDC85A KLK2 TUBB3 LOC145837 GLYATL2 SEMA3C TMEM100 LRRN1 CNKSR3 CYP1A1 MAN1A1 KLK3 TGM3 DDC DAPK1
SEMA6A SLC16A6 CAPN2 ACP3 DEPTOR ADM CRIP2 TSPAN13 GRHL2 TIPARP IRX3 DNASE1L3 ZIC2 MDK TBC1D8 ELL2 ST3GAL1 SOX9 MMP10 SLCO2A1 OPRK1 SI FKBP5 GDF15 TFF3
GRB10 TNFRSF19 UGT2B15 SLC4A4 DHRS7 MME HSD3B1 FSCN1 ITPR1 SLC12A2 HS3ST1 NOS3 TLN2 ZYX PPP1R14C SERPINA5 TSPAN8 SLC5A6 FADS1 XAB2 ACADM ABCA1 SLURP1 SPON2 YPEL2
TTR ELAPOR1 GLRX2 RIT2 DEPDC1 TMEM38B FNDC5 HCP5 TRPS1 FADS2 PAK1IP1 OPTN HOMER2 LCP2 PRSS23 MAD1L1 MYLK PI4K2B NEK1 MCUB TNNT1 RELN TUBB4A TULP4 TMSB10
ST7 VCX CTSL PLA2G2A SLC2A3 SSBP2 DHCR7 COL5A2 VPS37D GAS1 GRAMD1C TGFB3 IL1B ACAA2 SHMT1 HACD2 PTPRR MIPEP FGFRL1 GK5 SQSTM1 TUBA3C NUDT8 REEP2 HES6
PITPNA IL36RN SERPINA3 KCNK1 CPLX1 SALL2 SCPEP1 ST7-AS1 SLC7A8 AR SLC44A3 TLL2 EFHC2 IRF1 TMEM45B EFNB2 WIPI1 GCG SYT4 S100A11 SDC2 FASN EDEM1 ALDH3B2 CROT
EPS15 HOXB7 GSTM3 TFPI LDLR LRRC31 SALL4 KCNN2 PALM CCDC83 HCST PRKCD TRIM68 NCOA7 RDX CYB561A3 TLL1 SLC35F2 GSTA1 TUBA4A IL17D ALDH3A2 RGS2 DENND2A EDN2
VCY1B ODC1 STC1 HSPA5 KLK4 CCDC74B PNMA2 ERO1A ACSM3 GDPD1 OSBP CCDC74A LEF1 AGO1 DHRS3 DIMT1 DNAJB9 SLC2A12 ZNF629 PTGER4 TMEM79 TGIF2 GSTA2 NRBP2 CAPN13
ATXN1 MCFD2 SH3RF1 ZSCAN18 SBK1 CLDN8 JMJD1C CADM2 VANGL2 GPT TRIM51 TUBA3E SUSD6 ENO2 SEMA3F AKR1C3 MYOM2 CKMT1B GP1BB IPO11 INSIG1 ENPP5 ARG2 ADAMTS1 DBI
GNG5 STMN4 TLE3 MAOA CKS2 TP53INP2 DICER1-AS1 SHROOM3 TRPV6 DCXR SDC4 CGNL1 GBP2 TPM1 KLHL28 RIMS1 TMBIM1 RNASE4 PGC AFAP1L2 CKMT1A ARNT2 H2AC8 SEC24D KLF15
ATP11B CA12 SNRK INTS10 CARD9 CDH18 UROS FZD2 HSD17B14 SRPRA TIMP2 GRIN2C GRIN3A APOD KLHL2 HSPA1L UPB1 HACL1 SYNGR3 VAV3 FOXA1 ELL3 SERP1 MT1F ARFGEF3
S100A10 IGF1R HS6ST2 CHPF TSPAN3 PEBP4 FBXO2 TMEM140 KBTBD11 SOX4 ACKR3 LDOC1 HSPB8 NFKBIA ELOVL1 LRG1 STK17B GTF2E2 CBR4 RALA CD47 KIF5B AGPAT5 LIN7B NHERF1
GBE1 FEM1C MTARC1 MAF GOLPH3L ARHGEF2 SLC29A4 DNAJC12 DYNLRB2 LHX2 IDH3A MT2A CLDND2 LONRF1 FZD1 BARD1 SESN3 PKNOX2 SLC20A1 ATP1A1 SNX16 AMOT KCNH3 PPFIA2 DTX3
MAK OSBPL10 LCP1 RBP7 TRPC1 TRAK2 ZCWPW1 HOXC8 FCGRT SIDT2 GFOD2 TMED7 GFOD1 PHF13 CBFA2T2 HLA-DMB CA13 MCCC2 KRT14 SEMA3B ALDH2 PPARG ABCC5 MTM1 VIPR1
RNF24 EML2 TMT1A MLLT11 SGK2 RIMS3 CPLX3 PRAMEF12 CERK PLEKHF1 GHRL COL16A1 PNMA3 SH2D4A NUPR1 PANX2 COMTD1 FNDC3B KIFC2 RAB20 SLC39A11 TSPAN15 MCEE ZMYND12 MIEF1
PROM2 LONRF2 HERC5 GNG4 ABCD3 SLITRK6 CRABP2 FRAS1 RDH10 PHLDA2 CDK5R1 FAM107A IFNGR1 APLN CD46 FAM111B MFGE8 AS3MT PCDHB4 ITGA5 APOA1 LPIN1 SRPRB MTMR11 TUSC2
MTMR9 LSS MB CYFIP2 MMEL1 DECR1 OR51E1 NFRKB STX19 KRTCAP3 TACC1 APOF RPL10L RDH11 EFNA5 PAQR4 DNALI1 TGOLN2 FHOD1 PLPP5 P4HA2 STOX1 UBE4B SSR3 SCGB2A1
CERS6 HIC2 TMPRSS2 ACTA2 FBLN2 AFMID ANG PUSL1 SPOCK1 DNAAF11 EAF2 GCAT CSRP1 AUTS2 RGS4 SYPL1 GTF2B JAK2 LAPTM4A DBN1 EFNB3 ADPRHL1 TMEM165 RAB29 CTXN1
BCAS4 FKBP11 APH1B NKD2 EPHX2 PLEKHA2 SERPINE2 TPK1 TMED3 CDC23 SMPDL3A VGF SLC29A2 STK38 HBZ SPAG16 ATOSB CLN5 TTTY15 LFNG ALDH6A1 PCGF2 ALDOA NET1 KLF6
